# ALDH6A1

Organism: Homo sapiens
Source: CM4AI KOLF21J CRISPRi Gene Perturbation Atlas, Harmonizome

Up-regulated genes (233):
ACOT11, ADAMTS20, ADIRF, AGBL1, AK7, ALAS2, ALPK2, AOC3, AQP7, ARCN1, ARG1, ARRDC2, ASCL3, B3GALT2, B3GNT9, BANK1, BDNF, BMP2K, BRICD5, BRINP3, C1orf232, C22orf31, C5orf15, CACNB1, CBLN1,
CCDC17, CCDC177, CCDC178, CCT6B, CD27, CD36, CD70, CDH12, CFAP141, CFHR4, CFP, CHRNG, CITED1, CLCA1, CLCNKB, CLDND1, CLEC4G, CLPSL1, CNGA4, COL6A3, COX6A2, CPED1, CPLX1, CRX, CXCL13,
CXCR2, CXorf49C, CXorf58, CYP2C18, CYP2D6, DDX4, DENND3, DET1, DGAT2L6, DISP2, DMRT1, DNAI1, DNAJB5, DNMT3L, DPF3, DPH3, DUSP26, ELFN1, ELFN2, ELMO3, EPHX4, EPOP, ERBB3, ERBIN, FAM163B,
FAM237B, FERMT3, GABRB1, GART, GCSAM, GIMAP4, GLRB, GP2, GPRASP1, GPRC6A, GPX5, GRHL1, GRIN2C, GRIN3B, GRWD1, GRXCR2, H4C4, HEY1, HMGCLL1, HORMAD2, HSF4, HTR3E, HTRA1, HTRA3, ICAM5,
IFITM10, IGF2BP2, IGFL3, IGIP, INHBE, IRF4, IRGM, IRX3, JHY, KCNA3, KCNE1, KCNJ15, KCTD21, KDM6B, KIAA1549L, KIF19, KIF6, KRR1, LEP, LGALS9, LOC124903233, LRIT3, LRRC10B, LRRC31, LRRC32,
LRRTM2, MAEL, MAGEA4, MAGED4, MEF2D, METTL6, MGAT4D, MGP, MOGAT3, NETO1, NFILZ, NFKBIZ, NIPAL4, NKX2-6, NMUR1, NOX3, NPSR1, NR2F2, NR4A3, NRSN1, NSA2, OAF, OR2AG2, OR2AT4, OR2T8,
OTOP3, OTUD6A, PARP10, PCDH9, PCDHB8, PCK2, PCOLCE2, PDCD1LG2, PENK, PGAM4, PHOX2A, PIGP, PLET1, PLIN1, PNMA8C, PODN, POU2AF1, PPM1F, PRSS54, PSCA, PSMD1, QSOX2, RAB36, RAB44, REN,
RHBDL1, RNF24, ROM1, RTL9, S100A14, SACK1D, SAXO3, SCNN1A, SCUBE3, SLC22A16, SLC28A1, SLC35A3, SLC37A2, SLC8A1, SPACA9, SPAG6, SPINK1, SRD5A3, SRL, STRADA, STX19, SUPT16H, SUSD2, SVEP1, SZT2,
TAMALIN, TAS2R13, TBC1D3L, TBCE, TEX12, TEX30, TMEM132E, TMEM139, TMPRSS11F, TMPRSS4, TNS2, TPPP, TPPP3, TPTE, TRHDE, TSLP, TTLL10, TUBB1, ULBP1, UNC13B, UQCRHL, USH1G, UTP20, VPS41, VSTM2A,
VWF, YKT6, ZBTB16, ZFP36, ZMYND15, ZNF181, ZNF441, ZXDA
